# CPC007 HA1E 24H-mls-0390982-10.0

Organism: Homo sapiens
Source: Enrichr library LINCS L1000 Chem Pert
Set type: genes differentially expressed after treatment with a drug or compound
Resource: https://clue.io/

Up-regulated or higher (58):
FAM149B1 WASHC4 YIF1B ZNRF4 ZPBP ZP2 ZZEF1 ZNF839 LDB3 AQP1 AHCYL2 DYRK2 ITPR1 ZSCAN12 BSPRY KCND3 COL11A1 TMEM63A NPRL3 HOXA10 PRPF18 NUBP2 APOA1 BCL10 ZRSR2
PAX8 TAPBPL ADAR DPM3 PGGT1B HTR3A PPP1R12B S100A13 HTR2C LHCGR PPP1R13L NREP RFPL3 EHMT1 ARHGEF3 KDM4B EIF2B3 KHDRBS3 ZNF93 ZYX CLN8 AFF1 ETF1 ATXN2L GINS3
JPT2 PRY ATP6V0C KAT7 GFAP CERS4 CXCL2 XK

Down-regulated or lower (53):
- ABCC3 (ATP binding cassette subfamily C member 3)
- ADAMTS7 (ADAM metallopeptidase with thrombospondin type 1 motif 7)
- ADCY2 (adenylate cyclase 2)
- ADO (2-aminoethanethiol dioxygenase)
- AFM (afamin)
- AKT1 (AKT serine/threonine kinase 1)
- ALDH6A1 (aldehyde dehydrogenase 6 family member A1)
- APOE (apolipoprotein E)
- ARHGAP33 (Rho GTPase activating protein 33)
- ATF7IP (activating transcription factor 7 interacting protein)
- ATG13 (autophagy related 13)
- ATRAID (all-trans retinoic acid induced differentiation factor)
- AURKA (aurora kinase A)
- B4GALT7 (beta-1,4-galactosyltransferase 7)
- BABAM2 (BRISC and BRCA1 A complex member 2)
- BEAN1 (brain expressed associated with NEDD4 1)
- BHLHE40 (basic helix-loop-helix family member e40)
- CALM1 (calmodulin 1)
- CAPN3 (calpain 3)
- CDKN2D (cyclin dependent kinase inhibitor 2D)
- CSGALNACT2 (chondroitin sulfate N-acetylgalactosaminyltransferase 2)
- CSH1 (chorionic somatomammotropin hormone 1)
- DPYD (dihydropyrimidine dehydrogenase)
- EDA2R (ectodysplasin A2 receptor)
- EGOT (eosinophil granule ontogeny transcript)
- EIF4A1 (eukaryotic translation initiation factor 4A1)
- EXOG (exo/endonuclease G)
- FNDC4 (fibronectin type III domain containing 4)
- FZD5 (frizzled class receptor 5)
- GAP43 (growth associated protein 43)
- GET1 (guided entry of tail-anchored proteins factor 1)
- GNA11 (G protein subunit alpha 11)
- GRK6 (G protein-coupled receptor kinase 6)
- GTF2E2 (general transcription factor IIE subunit 2)
- HADHA (hydroxyacyl-CoA dehydrogenase trifunctional multienzyme complex subunit alpha)
- HBB (hemoglobin subunit beta)
- HDGFL3 (HDGF like 3)
- HHEX (hematopoietically expressed homeobox)
- HNRNPH2 (heterogeneous nuclear ribonucleoprotein H2)
- MUC1 (mucin 1, cell surface associated)
- PGM1 (phosphoglucomutase 1)
- PMAIP1 (phorbol-12-myristate-13-acetate-induced protein 1)
- SHB (SH2 domain containing adaptor protein B)
- SOX11 (SRY-box transcription factor 11)
- SPATA6 (spermatogenesis associated 6)
- ST6GALNAC2 (ST6 N-acetylgalactosaminide alpha-2,6-sialyltransferase 2)
- STXBP1 (syntaxin binding protein 1)
- TBC1D31 (TBC1 domain family member 31)
- TEDC2 (tubulin epsilon and delta complex 2)
- TSKU (tsukushi, small leucine rich proteoglycan)
- USP19 (ubiquitin specific peptidase 19)
- WNT7A (Wnt family member 7A)
- WSB2 (WD repeat and SOCS box containing 2)
